Organism: Homo sapiens
Source: Enrichr library LINCS L1000 Chem Pert
Set type: genes differentially expressed after treatment with a drug or compound
Resource: https://clue.io/

Up-regulated or higher (39):
- IGHM (immunoglobulin heavy constant mu)
- SYNGR3 (synaptogyrin 3)
- ARID4B (AT-rich interaction domain 4B)
- EP300 (EP300 lysine acetyltransferase)
- CD8B (CD8 subunit beta)
- CLN3 (CLN3 lysosomal/endosomal transmembrane protein, battenin)
- CEP97 (centrosomal protein 97)
- PMS2P5 (PMS1 homolog 2, mismatch repair system component pseudogene 5)
- JMJD7 (jumonji domain containing 7)
- RNMT (RNA guanine-7 methyltransferase)
- OLFML2B (olfactomedin like 2B)
- PRPF18 (pre-mRNA processing factor 18)
- ARHGAP26 (Rho GTPase activating protein 26)
- ALDH18A1 (aldehyde dehydrogenase 18 family member A1)
- FUBP1 (far upstream element binding protein 1)
- RTN3 (reticulon 3)
- BRCA2 (BRCA2 DNA repair associated)
- ASGR2 (asialoglycoprotein receptor 2)
- DKFZP434A062 (uncharacterized LOC26102)
- KERA (keratocan)
- DICER1 (dicer 1, ribonuclease III)
- AMZ2 (archaelysin family metallopeptidase 2)
- MELK (maternal embryonic leucine zipper kinase)
- APOC4 (apolipoprotein C4)
- GALR1 (galanin receptor 1)
- KHDRBS3 (KH RNA binding domain containing, signal transduction associated 3)
- DTL (denticleless E3 ubiquitin protein ligase adapter)
- CASKIN2 (CASK interacting protein 2)
- KIF1C (kinesin family member 1C)
- HSPH1 (heat shock protein family H (Hsp110) member 1)
- PTK2B (protein tyrosine kinase 2 beta)
- CDHR1 (cadherin related family member 1)
- NRIP3 (nuclear receptor interacting protein 3)
- DDX28 (DEAD-box helicase 28)
- NRIP2 (nuclear receptor interacting protein 2)
- CLEC4M (C-type lectin domain family 4 member M)
- PRY (PTPN13 like Y-linked)
- THY1 (Thy-1 cell surface antigen)
- ERLIN1 (ER lipid raft associated 1)

Down-regulated or lower (25):
GARRE1, ZSWIM1, BEX4, FXYD6, HTR2C, HNRNPD, CEP83, TOR1A, FBXL6, ZNF91, COPE, ZSCAN5A, PLEKHH3, MAMLD1, ILK, ZNF862, SLCO5A1, GUCY1B1, ELL2, FAM174B, HCN2, TOP2A, ZNF821, C11orf71, CYP2C9

Gene list: CPC005 A375 6H-zm 39923 hydrochloride-10.0
